Organism: Homo sapiens
Source: Enrichr library L1000 Kinase and GPCR Perturbations
Set type: genes differentially expressed after knockdown, knockout, mutation or overexpression of the named gene
Resource: https://clue.io/

Up-regulated or higher (300):
GMEB2 ELP6 H2BC6 C2orf68 C1QTNF1 P3H4 GRIA4 INPP5F UBE2K LINC00652 DCAF13 ZNF14 RBM26 FASN STEEP1 ZNF142 F2RL2 PSMB3 MT3 GABRR2 COMT NPVF GTF2A1 ANKRD26 IL6
TAF9B GAPDH CR2 HOXC5 COX7A2 TRA2A IL1RAPL1 GPR173 RHOH KIF5C ZNF23 CDON DNAL4 C11orf71 PARL KMT2D TRPC2 ZNF221 SBF1 TRMT44 MRE11 POU6F2 EDRF1 DAPK2 KRTAP1-1
PSG1 UBE2I HOXD11 CRYBB2P1 CAPN15 DKFZP434C153 OTOF SSTR3 ALAS1 ZNF440 NUP214 GID8 ZNF154 HOXA2 FAM50B TJP3 RALA COQ8A TF RPL24 MEAK7 PRPS2 FN3K DGKD DDB2
LOC257152 ADAP1 SLC12A8 IRF2BP1 MZT2B N4BP2L2-IT2 LSP1 MPHOSPH6 UPF1 RNPS1 RHO OVOL2 NFATC4 MOSPD2 WSCD2 LINC02249 SNTB2 INPP5K GFOD1 KCNQ1DN ACSL1 BBS9 SCAF4 HAUS3 CEP43
MAPK3 KLHL2 SPACA1 KLHL25 EVL OSBPL9 MAP2K1 COL14A1 NUDCD3 MFSD11 APBB3 FBXO11 SEMA7A GCKR ZNF460 NUP88 SLCO1A2 LUZP4 RPL37A VEGFB POU2AF1 L2HGDH SYNJ2 PCSK6 MED6
C13ORF41 TUBG2 STAG1 ACSS3 CES1 EFCC1 RWDD3 MOG TP63 ADGRG3 MVB12B FAM149B1 GRIN2B TP53I11 AXIN1 ZNF710 H4C13 KLRB1 POLR2A RAB35 DCAKD HP GCNT4 PRDM5 SEC31B
PITPNA GATA2 FSCN2 GNG13 PSMG2 PTGIS ARAP2 PBXIP1 RYK CSH1 ARMCX4 PDE4C MPG COL8A1 DIPK2B FTH1P5 PLK3 UBQLN4 BBLN CCDC170 PEX3 ZNF329 CAAP1 NME8 SLC66A3
ADAM22 SSX7 RPAP1 ATPAF2 SKP1 SMIM14 SEC23A CHMP1B SATB1 ORC6 LOC729164 ZSWIM1 UBE4A CDH5 HNRNPA2B1 CTSB HMCES VPS37A TAF7L C1orf216 WARS2 MTCL2 NMT1 TIAL1 TPT1
HPS1 IQSEC3 DNAAF11 YIPF4 BAG4 TMEM242 EAPP TECPR2 RPS16 GLI2 MAX NSDHL AQP1 SOBP PSME3IP1 CYP2D6 CBLB FAM131B SMYD3 CELF3 ENTREP3 L3MBTL1 GJC2 SCUBE3 ZNF721
RBM5 H4C4 PLCH2 BMP10 TCF4 OPRK1 ELOC SLC9A3 PPP2R3A HOXA4 GON4L C9ORF38 CYP2C19 CACNA1I H2AC4 HDLBP CEP164 CADM3 POLE SPIN2A ZNF132 KATNBL1 FBXW10B DYM OR7A17
STAB1 PTGS2 CHRM5 ZNF335 SPTBN4 AGL CCDC85C GRTP1 MARK4 TRAPPC9 FBXO4 DUSP12 CD248 PHAF1 CDX2 ADNP ATXN7L1 SCNM1 GLRA1 FFAR3 SEC24D AGGF1 DDR1-DT SH2D3C LOC157562
MED14 MOGAT2 CSNK1E TMEM177 SNRNP35 GFM1 CHD2 C8orf44 CRLF1 HOXA5 IGKV1-5 PRX ZNF611 KLHL28 H2AX NOX3 HTR3A PHIP ATG10 PRPH2 TAS2R3 HEPH NLRP1 PAPOLG OGFR

Down-regulated or lower (300):
BRCA1, KLRA1P, PRKG2, ATP6V0A1, CYLC2, TRPC3, NOX4, TSN, LPAL2, GALK1, ANKRD7, NPY2R, TNFRSF11A, AGTR2, MTOR, AKAP5, MERTK, LRRC3, PHF1, KIAA0408, PSMC3, CFAP74, FGF8, BMP3, MUSK,
PGK2, LDHAL6B, GPRC5C, ZNF442, RGR, RERE, SPSB3, POGZ, SPATA31F2P, ALDOAP2, FOXN3-AS2, DHX57, SETD2, S1PR2, VENTXP1, PLCH1, BTBD7, CEP170B, TEX12, SIL1, LBR, KCNV2, RPS20, TAS2R13, MCPH1,
SLC35C1, RPS6, DERL1, CLPTM1, RBMXL2, CDKL2, MTRR, PLAC4, PDGFD, ACTL7B, SIRT6, SCAND2P, CYLC1, LHCGR, SLC36A1, BUB1, DLGAP1, PPP2R5A, CDKAL1, TLE4, TNP1, TAS2R7, GSC2, ASPSCR1, OSBPL10,
NRDE2, KCNK13, PCDHA6, YAF2, CCNT2, HNF1B, TRPC7, EXOC5, USP49, OR7E87P, MAPK4, ZNF407, RRP9, SPO11, LOC100287483, PCDHGA11, OR7C1, TMOD2, PIN1, TRPC6, THAP11, SHH, RNF32, QKI, LOC220077,
HMG20B, WNT1, SNTB1, OR2B6, COQ9, KLK15, ELP3, RFPL1S, MAPRE3, GNAT2, SLC6A16, INPP4A, SNTG2, LINC00588, VAMP3, MRPS16, KNL1, LPCAT3, KLHL29, YOD1, VHL, CAD, EFR3B, KCNH1, SCTR,
FAM224A, FKBP2, OTUD7B, GLRA3, MIP, SP140, RPS2P45, UBQLN3, CDH20, KCNH6, PPY2P, GLB1L, ZSCAN12, CMTM6, MGAT5, ADCY10, OPRM1, ADGRB3, ACTG1, POLR1F, HYDIN, CDY1, YTHDC2, OR2J3, FIRRM,
CYP20A1, CORT, KRTAP1-3, SYCP1, GPATCH1, PRKY, HCRTR1, CDK5RAP3, MINAR1, GIMAP4, USP34, DPPA4, LINC00837, TACSTD2, CATSPERG, PCDHB8, SPATA6L, NACA2, RSPH14, ABCC2, OR7E19P, FMO1, ZIC4, SCNN1G, HUNK,
ELOA2, AKIRIN2-AS1, BIRC2, TRIM46, ZNF355P, AP1B1, LIMK1, CHMP4A, DOCK6, POLR1E, NKX6-1, PTTG2, DECR1, FGF12, CD34, OAZ3, RAB3D, MAP3K12, ZNF391, MAP3K13, GEMIN4, WDR77, CCDC40, TEX264, SCGB1D1,
AVPR1A, PGRMC1, TRPM8, MFAP3, ARAF, CLIC4, LOC100505960, TLE6, UBE4B, SNRPD3, PARD6B, GARNL3, KIF2A, STAT2, ARHGEF15, H2BC14, RXFP3, HES2, WAC, SLC8A1, SLC5A6, H3-4, FBXO24, MTNR1A, PCDH11Y,
GRM2, NAGK, IFNB1, PRM2, WNT3, GUCY1B2, CACTIN, KIFBP, IHH, SYCP2, LZTS1, IRF3, KCMF1, RARS2, ZSCAN32, ADAM3A, RAD51D, ODF1, CLTB, CHRNB4, OR1A1, SMG7-AS1, GPR135, IL23A, PTH1R,
ZNF157, NPHP1, LCOR, DEPDC1, NYX, TP53AIP1, EXOSC1, TAS2R4, ADAMTS7, BPNT1, LINC00474, CLTC, CCAR2, PSORS1C1, TNP2, HADHA, CCDC144A, CCZ1, PRIM2, FAM76A, UBC, SLC25A6, ADRA1A, CRACDL, RIMS2,
HLA-B, MS4A5, SLC5A7, PPIA, AHCYL1, PRMT8, IFNA2, KIAA0319, TSSK1B, ORC5, KRAS, CATSPERB, CNTN5, FOXB1, FNDC8, RGS12, FAM66D, RPL37, CHRNB3, C16orf95, ASPN, SCN3B, GMEB1, TSBP1, GABARAP

Gene set: RPS6KA3 knockdown 96h PC3
